CPC003 VCAP 6H-flavokawain b-10.0
Homo sapiens, Enrichr library LINCS L1000 Chem Pert

Set type: genes differentially expressed after treatment with a drug or compound
Resource: https://clue.io/

Up-regulated or higher (24):
- AAGAB (alpha and gamma adaptin binding protein)
- ADK (adenosine kinase)
- ATAD2 (ATPase family AAA domain containing 2)
- ATP5MJ (ATP synthase membrane subunit j)
- BBIP1 (BBSome interacting protein 1)
- CACNA1I (calcium voltage-gated channel subunit alpha1 I)
- CCL5 (C-C motif chemokine ligand 5)
- CDHR1 (cadherin related family member 1)
- CRY2 (cryptochrome circadian regulator 2)
- CTTN (cortactin)
- DBH (dopamine beta-hydroxylase)
- DKFZP434A062 (uncharacterized LOC26102)
- EHMT1 (euchromatic histone lysine methyltransferase 1)
- ERLIN1 (ER lipid raft associated 1)
- ESR1 (estrogen receptor 1)
- GPRASP3 (G protein-coupled receptor associated sorting protein family member 3)
- KAT2B (lysine acetyltransferase 2B)
- NOX1 (NADPH oxidase 1)
- NPRL3 (NPR3 like, GATOR1 complex subunit)
- PGAM1 (phosphoglycerate mutase 1)
- PPCDC (phosphopantothenoylcysteine decarboxylase)
- TBC1D1 (TBC1 domain family member 1)
- TGM2 (transglutaminase 2)
- TMEM258 (transmembrane protein 258)

Down-regulated or lower (28):
- PUM2 (pumilio RNA binding family member 2)
- BCAT1 (branched chain amino acid transaminase 1)
- STXBP1 (syntaxin binding protein 1)
- DHX29 (DExH-box helicase 29)
- ENC1 (ectodermal-neural cortex 1)
- ACSBG1 (acyl-CoA synthetase bubblegum family member 1)
- ZNHIT2 (zinc finger HIT-type containing 2)
- CLINT1 (clathrin interactor 1)
- CDC42BPA (CDC42 binding protein kinase alpha)
- HSPA13 (heat shock protein family A (Hsp70) member 13)
- ZNHIT6 (zinc finger HIT-type containing 6)
- HNRNPH2 (heterogeneous nuclear ribonucleoprotein H2)
- KCNK7 (potassium two pore domain channel subfamily K member 7)
- LDB3 (LIM domain binding 3)
- APRT (adenine phosphoribosyltransferase)
- ZNF783 (zinc finger protein 783)
- ZNHIT3 (zinc finger HIT-type containing 3)
- P4HA2 (prolyl 4-hydroxylase subunit alpha 2)
- CEBPE (CCAAT enhancer binding protein epsilon)
- CDC45 (cell division cycle 45)
- ZNF79 (zinc finger protein 79)
- BCAP29 (B cell receptor associated protein 29)
- DDX3X (DEAD-box helicase 3 X-linked)
- ZNF787 (zinc finger protein 787)
- ARL4A (ARF like GTPase 4A)
- RAB11B (RAB11B, member RAS oncogene family)
- ABHD2 (abhydrolase domain containing 2, acylglycerol lipase)
- ADI1 (acireductone dioxygenase 1)
